# MAML2

Organism: Homo sapiens
Source: Harmonizome dataset CM4AI KOLF21J CRISPRi Gene Perturbation Atlas
Set type: gene perturbation
Association: gene-gene perturbation associations by differential expression of gene A following perturbation of gene B
Measurement: gene expression by RNA-seq

mastermind-like 2 (Drosophila). The protein encoded by this gene is a member of the Mastermind-like family of proteins. All family members are proline and glutamine-rich, and contain a conserved basic domain that binds the ankyrin repeat domain of the intracellular domain of the Notch receptors (ICN1-4) in their N-terminus, and a transcriptional activation domain in their C-terminus. This protein binds to an extended groove that is formed by the interaction of CBF1, Suppressor of Hairless, LAG-1 (CSL) with ICN, and positively regulates Notch signaling. High levels of expression of this gene have been observed in several B cell-derived lymphomas. Translocations resulting in fusion proteins with both CRTC1 and CRTC3 have been implicated in the development of mucoepidermoid carcinomas, while a translocation event with CXCR4 has been linked with chronic lymphocytic leukemia (CLL). Copy number variation in the polyglutamine tract has been observed. [provided by RefSeq, Jan 2015] (NCBI Entrez Gene Database, 84441)

Increased expression (265):
CARD18, CSAG1, ALDH3B1, ABHD15, CYP3A43, ZFP57, GABRR1, TSGA13, IL21R, CSTL1, RSAD2, HYAL3, GPR12, KCNC2, EQTN, TCEA3, HTR1B, PNLIPRP1, MATCAP2, MAP4K5, TEX53, CABCOCO1, FAM9B, UPB1, IQCJ,
SP6, GJB5, AADACL2, MRC1, PAX3, CSNK2A3, OSGIN1, GNLY, IL22RA1, LEP, TXNDC8, TECTB, ADIPOQ, SCNN1G, VIT, SPON2, PAX6, PAX7, MRPL53, BRINP3, BIRC3, BIRC7, KCNE4, THRSP, UBA7,
ADAMTSL5, BHLHE40, CA1, S100A2, MFAP5, BIRC5, FAM90A1, LRRC66, C6orf58, LILRB3, MEI1, ASB12, NFAM1, OPRL1, MROH2B, ADGRE3, GREP1, SLC25A2, PROZ, ZNF441, HTR3C, PRG3, PXDC1, GPR85, FAM131C,
PGA5, CLEC17A, TMPRSS6, APOBEC3A, CIBAR2, LY6L, H3-4, GARIN1A, FREY1, MPIG6B, CCDC198, NFIX, BGN, ST6GALNAC2, TACR2, OVOL1, CLDN22, GJA5, EPCIP, SIX3, SIX1, ABCC9, SRMS, TNFRSF13B, HTR6,
ASB15, GPR162, FER1L6, P2RY6, PRR18, RNF113B, BAZ2A, BHLHA9, ZIC4, SLC22A25, ANXA13, HPR, PCDHA2, HHEX, OR52H1, SERPINB12, ZCCHC12, FBXO39, DES, SLC31A2, C20orf144, GNG8, PRND, LY96, EPHA5,
KANK4, CSF3R, PRSS33, ABCA12, MAEL, PLGLB1, EPX, NT5C1B, CABP5, DHH, LRCOL1, GSTT2B, TNR, HCRT, NOX3, SLC6A17, TRIM55, CRHR2, EBLN1, NUPR1, CST1, CEBPE, LMOD3, OR2F1, CNTF,
NIM1K, ISLR, IL1A, IGLL1, LRRC74A, SOSTDC1, TMEM86A, POU5F2, OTP, GPRC5D, SLC17A2, PHACTR3, LMX1A, GOLGA8R, GOLGA8O, C5orf46, LPO, OTX1, TYR, LHX5, PGR, OR14A16, RBP4, DNAJB7, ZPLD1,
PPP1R3A, ADAMTS18, ITGAL, DRC3, EXO5, CDK18, PALM, RNF139, SFRP4, LIG3, NUCB1, TFCP2L1, SMIM12, DDX21, NCBP3, ZNF562, DNAH11, PPP1R36, MIXL1, YBX3, NOTCH2NLA, MAD1L1, METTL17, DNAJB14, DDX55,
PANK3, APOC1, CD164, ANXA11, PRICKLE4, AGTR1, COL24A1, PUDP, INPP5E, KIF22, CLN3, PRPF40A, GBGT1, XIAP, HIRA, FOXRED2, ZNF345, SPIN2B, SKA2, CHAF1A, B4GAT1-DT, CCDC127, DNAI7, APBA3, ORAI2,
EPB41L2, NID1, CFAP74, NCCRP1, C16orf54, LHCGR, NTNG2, TICAM1, PRSS51, SH3BP1, MAGI1, AR, SLC7A5, TLCD1, SOD3, MAOB, DYRK2, G6PD, DCDC2, STEEP1, TSGA10, HNRNPF, MPV17L2, FAM133B, OSBPL1A,
STXBP5L, DYNC1LI1, GAK, ZNF296, IL17RE, MICU3, ACVR1, TFPT, SIT1, EEF1AKMT1, DDX42, RGS14, ICMT, VCPKMT, NTAN1

Decreased expression (114):
- SCARA3 (scavenger receptor class A member 3)
- GP1BA (glycoprotein Ib platelet subunit alpha)
- ZNF671 (zinc finger protein 671)
- ITIH4 (inter-alpha-trypsin inhibitor heavy chain 4)
- PFKFB1 (6-phosphofructo-2-kinase/fructose-2,6-biphosphatase 1)
- KCTD16 (potassium channel tetramerization domain containing 16)
- PCDH1 (protocadherin 1)
- SLC7A4 (solute carrier family 7 member 4)
- MIA (MIA SH3 domain containing)
- ASB14 (ankyrin repeat and SOCS box containing 14)
- MROH5 (maestro heat like repeat family member 5 (gene/pseudogene))
- SSUH2 (ssu-2 homolog)
- GP1BB (glycoprotein Ib platelet subunit beta)
- TLR3 (toll like receptor 3)
- TMEM190 (transmembrane protein 190)
- ZNF396 (zinc finger protein 396)
- PSD4 (pleckstrin and Sec7 domain containing 4)
- C5orf58 (chromosome 5 open reading frame 58)
- OR2A5 (olfactory receptor family 2 subfamily A member 5)
- MYL3 (myosin light chain 3)
- TP63 (tumor protein p63)
- LCN10 (lipocalin 10)
- SUSD2 (sushi domain containing 2)
- RPA4 (replication protein A4)
- AMIGO1 (adhesion molecule with Ig like domain 1)
- ADAT3 (adenosine deaminase tRNA specific 3)
- LOC122539214 (Zinc finger protein LOC122539214)
- COL9A2 (collagen type IX alpha 2 chain)
- MDGA1 (MAM domain containing glycosylphosphatidylinositol anchor 1)
- SMIM38 (small integral membrane protein 38)
- ODAD1 (outer dynein arm docking complex subunit 1)
- DLEC1 (DLEC1 cilia and flagella associated protein)
- PAPOLB (poly(A) polymerase beta)
- SNX21 (sorting nexin family member 21)
- NT5C3B (5'-nucleotidase, cytosolic IIIB)
- RBPJL (recombination signal binding protein for immunoglobulin kappa J region like)
- RBPMS (RNA binding protein, mRNA processing factor)
- FADS3 (fatty acid desaturase 3)
- IFNLR1 (interferon lambda receptor 1)
- S100PBP (S100P binding protein)
- TMCC3 (transmembrane and coiled-coil domain family 3)
- THSD4 (thrombospondin type 1 domain containing 4)
- BRCA2 (BRCA2 DNA repair associated)
- APIP (APAF1 interacting protein)
- MTMR4 (myotubularin related protein 4)
- MAML2 (mastermind like transcriptional coactivator 2)
- GPSM3 (G protein signaling modulator 3)
- TARBP1 (tRNA guanosine 2 -O-methyltransferase TARBP1)
- NBPF10 (NBPF member 10)
- MYLK4 (myosin light chain kinase family member 4)
- DENND2D (DENN domain containing 2D)
- TGFBR3 (transforming growth factor beta receptor 3)
- ZNF792 (zinc finger protein 792)
- FBXO43 (F-box protein 43)
- TRIM47 (tripartite motif containing 47)
- HYLS1 (HYLS1 centriolar and ciliogenesis associated)
- AGPAT1 (1-acylglycerol-3-phosphate O-acyltransferase 1)
- TNKS (tankyrase)
- MAGED1 (MAGE family member D1)
- AVL9 (AVL9 cell migration associated)
- ZFPL1 (zinc finger protein like 1)
- TTC27 (tetratricopeptide repeat domain 27)
- ARHGEF37 (Rho guanine nucleotide exchange factor 37)
- CCT7 (chaperonin containing TCP1 subunit 7)
- CEP43 (centrosomal protein 43)
- TNFRSF10D (TNF receptor superfamily member 10d)
- CATSPERG (catsper channel auxiliary subunit gamma)
- FCF1 (FCF1 rRNA-processing protein)
- FGF8 (fibroblast growth factor 8)
- PRXL2B (peroxiredoxin like 2B)
- ZNF879 (zinc finger protein 879)
- ZNF221 (zinc finger protein 221)
- ADRA1A (adrenoceptor alpha 1A)
- TDRD12 (tudor domain containing 12)
- SLC34A2 (solute carrier family 34 member 2)
- CPZ (carboxypeptidase Z)
- PRRT1 (proline rich transmembrane protein 1)
- CCDC18 (coiled-coil domain containing 18)
- ZNF485 (zinc finger protein 485)
- SUGP2 (SURP and G-patch domain containing 2)
- TJP1 (tight junction protein 1)
- MICAL1 (microtubule associated monooxygenase, calponin and LIM domain containing 1)
- LTBP4 (latent transforming growth factor beta binding protein 4)
- PCDHB15 (protocadherin beta 15)
- RAB5IF (RAB5 interacting factor)
- TMEM238 (transmembrane protein 238)
- ARHGEF2 (Rho/Rac guanine nucleotide exchange factor 2)
- ZFAND3 (zinc finger AN1-type containing 3)
- SLC35F3 (solute carrier family 35 member F3)
- CFAP221 (cilia and flagella associated protein 221)
- ACTG2 (actin gamma 2, smooth muscle)
- ZNF774 (zinc finger protein 774)
- APC2 (APC regulator of Wnt signaling pathway 2)
- SPAG7 (sperm associated antigen 7)
- PIK3R1 (phosphoinositide-3-kinase regulatory subunit 1)
- ACYP2 (acylphosphatase 2)
- RRN3 (RNA polymerase I transcription factor RRN3)
- MAP2K5-DT (MAP2K5 divergent transcript)
- SPATA20 (spermatogenesis associated 20)
- KRT7 (keratin 7)
- IFT54 (intraflagellar transport 54)
- MRPL32 (mitochondrial ribosomal protein L32)
- IFNGR1 (interferon gamma receptor 1)
- UBE2J2 (ubiquitin conjugating enzyme E2 J2)
- CACNB3 (calcium voltage-gated channel auxiliary subunit beta 3)
- TIMCC (TIM double twin CX3C motif chaperone)
- FLOT2 (flotillin 2)
- TRIM46 (tripartite motif containing 46)
- CD276 (CD276 molecule)
- UXS1 (UDP-glucuronate decarboxylase 1)
- NOL4L (nucleolar protein 4 like)
- CHST7 (carbohydrate sulfotransferase 7)
- CCDC3 (coiled-coil domain containing 3)
- QDPR (quinoid dihydropteridine reductase)
